# BRD-K15791587_-666_MCF7_6.0_h_10.0_um

Organism: Homo sapiens
Source: Harmonizome dataset LINCS L1000 CMAP Signatures of Differentially Expressed Genes for Small Molecules
Set type: small molecule perturbation
Association: gene-small molecule associations by differential expression of gene following small molecule perturbation
Measurement: gene expression by L1000 assay

Increased expression (44):
- DKK1 (dickkopf Wnt signaling pathway inhibitor 1)
- SLC12A2 (solute carrier family 12 member 2)
- MICB (MHC class I polypeptide-related sequence B)
- PELI1 (pellino E3 ubiquitin protein ligase 1)
- IL13RA2 (interleukin 13 receptor subunit alpha 2)
- INSIG1 (insulin induced gene 1)
- AKAP8L (A-kinase anchoring protein 8 like)
- DHCR7 (7-dehydrocholesterol reductase)
- CCNG2 (cyclin G2)
- BEX3 (brain expressed X-linked 3)
- CRABP1 (cellular retinoic acid binding protein 1)
- ME1 (malic enzyme 1)
- TNNT1 (troponin T1, slow skeletal type)
- CDKN1B (cyclin dependent kinase inhibitor 1B)
- LDLR (low density lipoprotein receptor)
- CXCL14 (C-X-C motif chemokine ligand 14)
- DDIT4 (DNA damage inducible transcript 4)
- DPYSL2 (dihydropyrimidinase like 2)
- AGTR1 (angiotensin II receptor type 1)
- MYO6 (myosin VI)
- SLC2A6 (solute carrier family 2 member 6)
- ACAT2 (acetyl-CoA acetyltransferase 2)
- STC2 (stanniocalcin 2)
- DHCR24 (24-dehydrocholesterol reductase)
- TIMP1 (TIMP metallopeptidase inhibitor 1)
- HMGCR (3-hydroxy-3-methylglutaryl-CoA reductase)
- DUSP4 (dual specificity phosphatase 4)
- GBP2 (guanylate binding protein 2)
- ANKRD10 (ankyrin repeat domain 10)
- SCGB2A2 (secretoglobin family 2A member 2)
- TRIB3 (tribbles pseudokinase 3)
- ANXA2 (annexin A2)
- IFITM1 (interferon induced transmembrane protein 1)
- SCD (stearoyl-CoA desaturase)
- CLIC4 (CLIC family member 4)
- IL32 (interleukin 32)
- MMP7 (matrix metallopeptidase 7)
- FDFT1 (farnesyl-diphosphate farnesyltransferase 1)
- QPRT (quinolinate phosphoribosyltransferase)
- SDCBP (syndecan binding protein)
- CLU (clusterin)
- 1060P11.3
- ACLY (ATP citrate lyase)
- MAP7 (microtubule associated protein 7)

Decreased expression (12):
MAT2A, MMP12, RRS1, TSEN2, GRWD1, NCAM1, NOP56, TCTA, REG3A, RPS5, REG1A, ITGA6
